Gene set: CPC006 HEC108 6H-bi 2536-10.0
Species: Homo sapiens
Database: Enrichr library LINCS L1000 Chem Pert
Set type: genes differentially expressed after treatment with a drug or compound
Resource: https://clue.io/

Up-regulated or higher (79):
ABHD5 ABI2 ACAT2 ADAM20 ADAP1 AHCYL2 ANK1 APIP APMAP AQP1 ARID1A ARSD ATP6V0A2 BAP1 BBIP1 C2CD2L CACNB2 CADM4 CALCRL CCDC59 CCND2 CDC14B CDC45 CDS2 CEP85
CHRDL1 CLEC1B CRISP1 CYP2C9 DCLK1 DKFZP434A062 DRD1 EI24 EPHA3 ESR1 FAH FYN GALNT10 GNAI3 HAB1 HEMK1 HLF HLTF HSD17B12 HUS1 IDH3A IGFBP1 IL22RA1 INKA2 ITCH
ITIH4 JMJD7 KERA KIF14 LETM1 LMO4 LOXL3 LPCAT4 MAP7D1 MEAK7 NAXD NOSIP NOTCH1 NPHS1 NPHS2 NPM1 ODR4 P4HA2 SKP1 TAF4 THRA TLL2 TUBB6 UBR7 UCP3
ZNF783 ZNF79 ZNHIT2 ZNHIT6

Down-regulated or lower (59):
DOK4 FKBP4 EIF3M ADSS2 GMIP ZMYM2 BLK MST1R PVR ASPN ELK4 RACK1 FAM50A CHRNG EML3 FBXW10B DSP NR2E3 GAA CHD3 BCR SOX11 C10orf88 JMJD6 GPAA1
GNPDA1 RAP1GAP COL10A1 SH3BP5 SGF29 ACHE DHRS2 RFX1 RFX5 CNDP2 TNF PTK2B CASP3 CHRNB1 ACSL5 HIF1A BLTP1 DMAC2L FBXO11 ALDH6A1 HFE MYL9 ARAP2 BAHCC1 DNAJC9
HRC CBLB PCM1 CCZ1 GDI2 GGA1 FILIP1L GABRR2 AURKA
